Screening Requirement Mevalonate Cardiomyocyte GSE111853 1
Homo sapiens, Enrichr library RNAseq Automatic GEO Signatures Human

Study: GSE111853
Set type: genes differentially expressed between conditions of a GEO RNA-seq study

Up-regulated or higher (250):
ADGB FAM20A NXPH3 GASK1B MALT1 TOMM40L ARHGAP42 ZNF141 ALDH1B1 GOLGA6L5P ARHGAP6 PDSS1 IRS1 LPAR5 TNFRSF1B LRRC46 CNTN3 MAP7D3 CEP290 DCDC2 PPP2R1B EIF5A2 YY2 PRUNE2 IGFLR1
TRIP4 SPP2 RP11-537E18.1 ATL1 LYPD6 LYZ KIAA1614 PLGLB2 CD226 RAB28P5 AC004980.9 CETP MYO5B TNFRSF21 WDR91 TET1 GAS1 ANKRD36B EIF1AXP1 LIFR TPD52L1 OTOGL S100A6 AC110615.1 RP11-552F3.12
ZNF365 SYCP2 NSFP1 AP000349.2 ZNF709 HIBCH BCORL1 AMACR NBPF10 RIPOR2 EEA1 LIN28A RASGRF2 EMP3 SHANK3 IL6ST RP11-529K1.3 SMG1P5 NES TFF1 PODN DUSP4 SLC26A9 HS3ST3B1 LINC01347
LRRK2 SEPTIN4 MALL NSRP1 C4orf36 RGL4 FGFR3 RP11-134F2.8 KATNAL1 SIGLEC15 OVOS2P PDZD11 TDRD10 CASQ1 NAT1 ANKRD18A CAVIN2 APOH WDR72 SQOR PLAC8 KLB ITGB6 DRAXIN RP11-231P20.2
PCSK9 CDH26 FUT1 FRMD4A RERG AC136289.1 EGFR UCKL1 SECTM1 KCNC4 ZDBF2 SLC2A3P1 PUS10 ZDHHC11B POC1B-GALNT4 C1orf115 ZNF471 ITGB1BP1 RP11-110I1.5 TAS2R14 TMEM156 FREM1 PCDHGB2 SPX ZNF460
ASAP1 TXNRD3 GABRA4 CHRDL1 TUBB6 PRKAR2B HPGD PLCD1 VAMP5 RGL2 AC073333.1 THSD7A CSF1 NQO1 ACYP1 DMAC1 TEKT2 TULP3 CAMK1G AP3B2 ADAMTSL1 ABHD14A-ACY1 CCDC122 KEL SVEP1
CXCR5 HYAL1 UNC80 RP11-124L9.2 ULK4P3 PLAC1 CAPN3 PDE10A OGFRL1 L1CAM RP3-403A15.5 BRCC3 GGT2P PTPRH LAMB1 RP11-903H12.5 MACC1 TIMM8B CTAGE8 IL33R MLXIPL ADAM1B IDSP1 ABCA5 APOL6
OAZ3 AC008132.14 ALOX15 ABHD3 TOX3 RP11-434D12.1 PCDHA13 KLHL32 RP11-371A22.1 PCDHGA6 PPP4R4 TMC6 ETV5 SUPT3H STAMBPL1 RAB6B GDF2 ADAMTS1 ABCC4 TESMIN ADGRE2 FSD1L INO80B-WBP1 NFIL3 GRIN2A
RP11-651P23.4 UCP3 FLT3LG ASB18 CAPN2 SPHKAP CCDC167 TGFB2 LIPE PTS RIPOR3 ELMOD2 AGBL4 HSPE1-MOB4 SEC16B PARP8 FGF1 AHR PCLO TMEM265 SMDT1 CLDN7 FAM169A SLC7A11 PRKG2
OGG1 ZBTB7C AC090094.1 CH17-258A22.4 RP11-512M8.5 FAR1 RP11-111M22.2 KIF6 GUCY1A2 DOLPP1 GFM2 ANGPT1 TNFSF13B ST8SIA2 GGTLC5P PTX3 CREM LOXHD1 ZRSR2P1 PTGES3L-AARSD1 CPLANE1 THUMPD3 AP000349.1 ZCCHC12 BAALC

Down-regulated or lower (250):
TP53, FST, LRRD1, INTS15, HRH2, SRP9P1, SSR4P1, LTBP2, AP1AR, AVPR1A, SAMD1, WBP1L, NTRK1, TRIM62, ADARB2, RP11-15K19.2, ZDHHC2, BORCS8-MEF2B, GREP1, EDEM2, STRN4, CCDC157, CSRNP1, INO80B, LDLRAD4,
KCNH2, MARCHF11, TSC22D3, TGFB1, ZMYND10, RP5-994D16.12, RP4-583P15.15, CPNE5, SERTAD1, ZNF500, FUZ, PMEPA1, RASL10A, CERCAM, DCBLD1, COL5A1, KIF26A, KCNS2, PRDM16, CCDC97, MKNK2, CTD-3088G3.8, RP5-1021I20.4, ATF3, MINDY4,
NANP, RP11-463D19.2, GADD45B, TNC, ADAMTS14, SMARCD3, L3MBTL4, SLC30A7, OBSCN-AS1, ATP13A1, SULT1B1, NTN1, RP11-474G23.1, MTSS2, RP11-34P13.15, TGIF2, MFAP2, MTIF2, CH17-431G21.1, CSRP1, ZACN, SULT1E1, SYNJ2BP-COX16, PCDHA9, BBOF1,
FOXD4, GALM, ZNF358, INPP5K, KCTD15, SCX, GRAMD4, C19orf81, TGFBI, SLC22A23, ENTR1, RRAD, AMER1, FZD2, RAPGEFL1, TFPI2, SLC28A3, KLF10, RP11-619A10.1, CALN1, PHETA1, POPDC1, BCL9L, KLK6, HAPLN1,
ITGA4, FLCN, DHX34, MAML3, PZP2P, TNK2, MAGEL2, AC024592.12, AC011330.5, CATSPERG, HAUS8, TXNDC5, THBS1, ZNF853, RP4-734P14.4, COL16A1, PATE4, BMPR2, RARA, LPCAT3, PXDNL, ZNF483, OPRL1, PGAP3, ANTXR1,
SCRIB, ZNF792, ANO4, RP11-2C24.9, TEKTIP1, MAN1C1, CXCL12, RP11-345K20.2, DENND1C, BCL2L12, KLF9, LTBP3, PGM2L1, KIF26B, TMEM121B, SGPL1, CDKN2B, MFAP4, FMNL3, OXCT1, FAM43B, NRP2, LEFTY2, BCL2L2-PABPN1, ZNHIT2,
NPIPB5, CCDC62, PRR19, SENP3, CTC-487M23.8, BEX1, FAP, WFIKKN1, MEX3B, HOPX, ZNF768, SMG8, SKIL, PTPRE, PLEKHM1, ZDHHC8, GJC1, DRC2, GAS2L1P2, AL049829.1, RFT1, AC241377.1, IER3, INMT, TENT5A,
ASIC3, PNMA8A, CYP27A1, RBM6, ITGA9, CTSV, PKIG, HEATR3, KLHL30, DPYSL3, AREG, ST6GAL1, MEIOC, TAGLN, SYNPO, PITPNM1, CADM1, AC124914.3, MLLT1, RP1-27O5.3, PDF, ZFP36L1, GOLGA7B, IL13RA1, AKAP17A,
PCDHA12, ATP13A2, B9D2, SERPINE1, UGT2B15, OGFR, PUS3, CHRNA5, BSG, ZNF70, DNAJC15, TEPSIN, OGFOD2, DDI2, POU2F2, PHLDB3, GPR137, ANGPTL2, ZDHHC1, SOX4, FAM124B, AQP10, NPTXR, CISH, ITGB5,
RP4-777O23.3, FZD1, LSM12P1, FBN1, BMP6, LLGL1, SPCS2P4, FSTL3, INHA, SPSB3, NUTM2B, CDK2AP2, C1orf198, FOXO1, CREG2, LDB1, PDLIM3, MORN2, CCDC34, MSS51, RUNX1, PLCZ1, CRABP2, TMCC2, TICAM2
